Organism: Mus musculus (genes given as human orthologs)
Source: ChEA3 benchmark signatures
Content: genes that go up after a single transcription factor is knocked out, knocked down or overexpressed (GEO study)

Genes (140):
- PTPRO (protein tyrosine phosphatase receptor type O)
- PRSS53 (serine protease 53)
- IGHM (immunoglobulin heavy constant mu)
- CDC42BPG (CDC42 binding protein kinase gamma)
- NFE2 (nuclear factor, erythroid 2)
- PDZD9 (PDZ domain containing 9)
- TMPRSS13 (transmembrane serine protease 13)
- CD79B (CD79b molecule)
- UBE2C (ubiquitin conjugating enzyme E2 C)
- MAP4K1 (mitogen-activated protein kinase kinase kinase kinase 1)
- ALDH1L2 (aldehyde dehydrogenase 1 family member L2)
- H2AC15 (H2A clustered histone 15)
- PKP1 (plakophilin 1)
- NPB (neuropeptide B)
- HOXD10 (homeobox D10)
- GPR83 (G protein-coupled receptor 83)
- CCR10 (C-C motif chemokine receptor 10)
- GJD3 (gap junction protein delta 3)
- GREB1 (growth regulating estrogen receptor binding 1)
- SPINK4 (serine peptidase inhibitor Kazal type 4)
- MZB1 (marginal zone B and B1 cell specific protein)
- KRTAP21-1 (keratin associated protein 21-1)
- GRIFIN (galectin-related inter-fiber protein)
- HHIP (hedgehog interacting protein)
- E2F8 (E2F transcription factor 8)
- ITLN1 (intelectin 1)
- CLDN10 (claudin 10)
- BCAT1 (branched chain amino acid transaminase 1)
- GRN (granulin precursor)
- PTHLH (parathyroid hormone like hormone)
- TNNT2 (troponin T2, cardiac type)
- SPINT2 (serine peptidase inhibitor, Kunitz type 2)
- PCSK9 (proprotein convertase subtilisin/kexin type 9)
- PLA2G2A (phospholipase A2 group IIA)
- KIF18B (kinesin family member 18B)
- CLPS (colipase)
- PADI4 (peptidyl arginine deiminase 4)
- RGS14 (regulator of G protein signaling 14)
- DEFA4 (defensin alpha 4)
- E2F4 (E2F transcription factor 4)
- GTSE1 (G2 and S-phase expressed 1)
- SCNN1G (sodium channel epithelial 1 subunit gamma)
- RBP2 (retinol binding protein 2)
- SLC34A1 (solute carrier family 34 member 1)
- HOXD13 (homeobox D13)
- TNFRSF13C (TNF receptor superfamily member 13C)
- KCNJ16 (potassium inwardly rectifying channel subfamily J member 16)
- FMO1 (flavin containing dimethylaniline monoxygenase 1)
- VPS51 (VPS51 subunit of GARP complex)
- CACNA1S (calcium voltage-gated channel subunit alpha1 S)
- STK39 (serine/threonine kinase 39)
- AHSP (alpha hemoglobin stabilizing protein)
- TRPV6 (transient receptor potential cation channel subfamily V member 6)
- AXIN2 (axin 2)
- USP2 (ubiquitin specific peptidase 2)
- RGCC (regulator of cell cycle)
- TPSB2 (tryptase beta 2)
- CHAC1 (ChaC glutathione specific gamma-glutamylcyclotransferase 1)
- PLA2G4C (phospholipase A2 group IVC)
- FCER1A (Fc epsilon receptor Ia)
- PSRC1 (proline and serine rich coiled-coil 1)
- TMEM163 (transmembrane protein 163)
- CMA1 (chymase 1)
- MS4A10 (membrane spanning 4-domains A10)
- LARS2 (leucyl-tRNA synthetase 2, mitochondrial)
- IRF4 (interferon regulatory factor 4)
- POU2AF1 (POU class 2 homeobox associating factor 1)
- LMNB1 (lamin B1)
- IQGAP3 (IQ motif containing GTPase activating protein 3)
- NCAPG (non-SMC condensin I complex subunit G)
- SPTA1 (spectrin alpha, erythrocytic 1)
- SP5 (Sp5 transcription factor)
- PNLIPRP2 (pancreatic lipase related protein 2 (gene/pseudogene))
- SLPI (secretory leukocyte peptidase inhibitor)
- AARD (alanine and arginine rich domain containing protein)
- IL13RA2 (interleukin 13 receptor subunit alpha 2)
- FUT9 (fucosyltransferase 9)
- LSR (lipolysis stimulated lipoprotein receptor)
- MEX3A (mex-3 RNA binding family member A)
- ADAMTS15 (ADAM metallopeptidase with thrombospondin type 1 motif 15)
- PHGDH (phosphoglycerate dehydrogenase)
- PSAT1 (phosphoserine aminotransferase 1)
- POLA1 (DNA polymerase alpha 1, catalytic subunit)
- SERINC4 (serine incorporator 4)
- RNA28S5 (RNA, 28S ribosomal 5)
- CENPH (centromere protein H)
- NEIL3 (nei like DNA glycosylase 3)
- KRT16 (keratin 16)
- CDT1 (chromatin licensing and DNA replication factor 1)
- DTL (denticleless E3 ubiquitin protein ligase adapter)
- HPN (hepsin)
- TNFRSF17 (TNF receptor superfamily member 17)
- CCR3 (C-C motif chemokine receptor 3)
- CPA3 (carboxypeptidase A3)
- SYT10 (synaptotagmin 10)
- ADARB2 (adenosine deaminase RNA specific B2 (inactive))
- GAPT (GRB2 binding adaptor protein, transmembrane)
- STRA6 (signaling receptor and transporter of retinol STRA6)
- TENT5C (terminal nucleotidyltransferase 5C)
- TK1 (thymidine kinase 1)
- PLK1 (polo like kinase 1)
- MCM5 (minichromosome maintenance complex component 5)
- MCC (MCC regulator of Wnt signaling pathway)
- FABP6 (fatty acid binding protein 6)
- SLC7A5 (solute carrier family 7 member 5)
- GSTA3 (glutathione S-transferase alpha 3)
- CSN3 (casein kappa)
- H3C1 (H3 clustered histone 1)
- FAM162B (family with sequence similarity 162 member B)
- IL5RA (interleukin 5 receptor subunit alpha)
- H2AC13 (H2A clustered histone 13)
- ANO1 (anoctamin 1)
- CDO1 (cysteine dioxygenase type 1)
- SH3RF2 (SH3 domain containing ring finger 2)
- OOSP1 (oocyte secreted protein 1)
- CCL24 (C-C motif chemokine ligand 24)
- FXYD2 (FXYD domain containing ion transport regulator 2)
- LGR5 (leucine rich repeat containing G protein-coupled receptor 5)
- CD5L (CD5 molecule like)
- REG4 (regenerating family member 4)
- TG (thyroglobulin)
- CXCL14 (C-X-C motif chemokine ligand 14)
- DYRK3 (dual specificity tyrosine phosphorylation regulated kinase 3)
- CD2 (CD2 molecule)
- HOXD11 (homeobox D11)
- SLC7A11 (solute carrier family 7 member 11)
- H1-5 (H1.5 linker histone, cluster member)
- CASP14 (caspase 14)
- UHRF1 (ubiquitin like with PHD and ring finger domains 1)
- DLL3 (delta like canonical Notch ligand 3)
- H2AC4 (H2A clustered histone 4)
- PNLIPRP1 (pancreatic lipase related protein 1)
- SULT1E1 (sulfotransferase family 1E member 1)
- A4GNT (alpha-1,4-N-acetylglucosaminyltransferase)
- GABRA4 (gamma-aminobutyric acid type A receptor subunit alpha4)
- H1-1 (H1.1 linker histone, cluster member)
- STMN1 (stathmin 1)
- CENPM (centromere protein M)
- EXO1 (exonuclease 1)
- DNAH8 (dynein axonemal heavy chain 8)

Experiment: ATF6 KO MOUSE GSE35651 CREEDSID GENE 2661 UP
